Organism: Homo sapiens
Source: Harmonizome dataset Tahoe Therapeutics Tahoe 100M Perturbation Atlas
Set type: drug perturbation
Association: gene-drug perturbation associations by differential expression of gene following drug perturbation
Measurement: gene expression by RNA-seq

Increased expression (100):
FTH1, ASPH, TMEM156, FN1, DCBLD2, NAMPT, VEGFA, GPCPD1, NRP1, MCTP2, CD109, MAP1B, FAT1, HIF1A, AKAP12, ATP2B1, TXNIP, MAP4K4, MYH9, WWTR1, TPR, ELL2, B2M, CD44, P4HA1,
ANKRD28, TPM3, CAB39, ITGB1, UGCG, TXNRD1, ATP2B4, RICTOR, MATR3, SMAD3, HSP90AB1, MBNL1, PTK2, PRRC2C, DST, PHLDA1, SRRM2, ARRDC3, ETNK1, ABCA1, JMJD1C, NR3C1, ENO1, CAPN2, KDM2A,
RTN4, RNF145, EPS8, FAM13A, RB1CC1, CALR, MGAT5, NTN4, KMT2E, PDS5A, FNBP1, SVIL, ADAM17, PPFIBP1, KCNQ5, FOSL1, CRIM1, APLP2, AHR, PABPC1, TNIP1, PLOD2, GALNT2, PHC2, CDCP1,
DPY19L1, COPA, MAP3K9, CD55, KCNK1, UBA6, PELO, IGF2BP2, NFKBIZ, AKAP9, SCAF11, RAB22A, LAMB1, BHLHE40, BNIP3, ACTR2, ITGA3, SMYD3, CREB5, SPRED2, PRPF8, VEGFC, LTBP1, AREG, MAP4K5

Decreased expression (100):
- PTGS2 (prostaglandin-endoperoxide synthase 2)
- NRG1 (neuregulin 1)
- CYP1B1 (cytochrome P450 family 1 subfamily B member 1)
- HMGA2 (high mobility group AT-hook 2)
- HSPA5 (heat shock protein family A (Hsp70) member 5)
- TMSB10 (thymosin beta 10)
- INTS6 (integrator complex subunit 6)
- SQSTM1 (sequestosome 1)
- AEBP2 (AE binding protein 2)
- PTMA (prothymosin alpha)
- STC2 (stanniocalcin 2)
- TPT1 (tumor protein, translationally-controlled 1)
- GBE1 (1,4-alpha-glucan branching enzyme 1)
- CANX (calnexin)
- PALLD (palladin, cytoskeletal associated protein)
- SLC5A3 (solute carrier family 5 member 3)
- HNRNPA2B1 (heterogeneous nuclear ribonucleoprotein A2/B1)
- EFNA5 (ephrin A5)
- LRRC23 (leucine rich repeat containing 23)
- HLA-B (major histocompatibility complex, class I, B)
- PRELID2 (PRELI domain containing 2)
- GNAS (GNAS complex locus)
- MRPS6 (mitochondrial ribosomal protein S6)
- WSB1 (WD repeat and SOCS box containing 1)
- ZSWIM6 (zinc finger SWIM-type containing 6)
- VCL (vinculin)
- SEMA4A (semaphorin 4A)
- SCD (stearoyl-CoA desaturase)
- MBD5 (methyl-CpG binding domain protein 5)
- SERPINE2 (serpin family E member 2)
- RABGEF1 (RAB guanine nucleotide exchange factor 1)
- FAM20C (FAM20C golgi associated secretory pathway kinase)
- ACTG1 (actin gamma 1)
- AHRR (aryl hydrocarbon receptor repressor)
- SPDYA (speedy/RINGO cell cycle regulator family member A)
- HNRNPH1 (heterogeneous nuclear ribonucleoprotein H1)
- CXCL8 (C-X-C motif chemokine ligand 8)
- RPS24 (ribosomal protein S24)
- SYT1 (synaptotagmin 1)
- TBC1D22A (TBC1 domain family member 22A)
- SOD2 (superoxide dismutase 2)
- RAI14 (retinoic acid induced 14)
- TAS2R14 (taste 2 receptor member 14)
- BICD1 (BICD cargo adaptor 1)
- AHI1 (Abelson helper integration site 1)
- NUFIP2 (nuclear FMR1 interacting protein 2)
- LOX (lysyl oxidase)
- TMSB4X (thymosin beta 4 X-linked)
- CCDC138 (coiled-coil domain containing 138)
- MT2A (metallothionein 2A)
- IRF2BP2 (interferon regulatory factor 2 binding protein 2)
- FBN1 (fibrillin 1)
- ARIH1 (ariadne RBR E3 ubiquitin protein ligase 1)
- CADM1 (cell adhesion molecule 1)
- HDLBP (high density lipoprotein binding protein)
- RPL35A (ribosomal protein L35a)
- PARP14 (poly(ADP-ribose) polymerase family member 14)
- RPL37A (ribosomal protein L37a)
- HYCC1 (hyccin PI4KA lipid kinase complex subunit 1)
- RPL34 (ribosomal protein L34)
- CRK (CRK proto-oncogene, adaptor protein)
- PLCB1 (phospholipase C beta 1)
- RPL31 (ribosomal protein L31)
- HERC4 (HECT and RLD domain containing E3 ubiquitin protein ligase 4)
- SLC25A37 (solute carrier family 25 member 37)
- RERE (arginine-glutamic acid dipeptide repeats)
- APBB2 (amyloid beta precursor protein binding family B member 2)
- RPL26 (ribosomal protein L26)
- ADIPOR2 (adiponectin receptor 2)
- ASH1L (ASH1 like histone lysine methyltransferase)
- SOX5 (SRY-box transcription factor 5)
- ERO1B (endoplasmic reticulum oxidoreductase 1 beta)
- POU2F2 (POU class 2 homeobox 2)
- TMEM263 (transmembrane protein 263)
- LARP1B (La ribonucleoprotein 1B)
- ANKRD12 (ankyrin repeat domain 12)
- IER3 (immediate early response 3)
- TUFT1 (tuftelin 1)
- USP34 (ubiquitin specific peptidase 34)
- OSBPL8 (oxysterol binding protein like 8)
- TNS3 (tensin 3)
- IFRD1 (interferon related developmental regulator 1)
- TENM4 (teneurin transmembrane protein 4)
- LMNA (lamin A/C)
- SIPA1L1 (signal induced proliferation associated 1 like 1)
- RPH3AL (rabphilin 3A like (without C2 domains))
- LRMDA (leucine rich melanocyte differentiation associated)
- TGFB1 (transforming growth factor beta 1)
- DPYD (dihydropyrimidine dehydrogenase)
- SLC38A2 (solute carrier family 38 member 2)
- RPL12 (ribosomal protein L12)
- UBAP2 (ubiquitin associated protein 2)
- RTN3 (reticulon 3)
- FUS (FUS DNA/RNA binding protein)
- RALY (RALY heterogeneous nuclear ribonucleoprotein)
- ABR (ABR activator of RhoGEF and GTPase)
- MAML2 (mastermind like transcriptional coactivator 2)
- GPC6 (glypican 6)
- KDM4B (lysine demethylase 4B)
- SPTAN1 (spectrin alpha, non-erythrocytic 1)

Gene set: Tofacitinib (citrate)_SW 900
Tofacitinib (citrate) perturbation in SW 900 cell line (Tahoe Therapeutics)
